# GSE184892 4 V 2 TREHALOSE HUMAN

Organism: Homo sapiens
Source: Enrichr library RummaGEO DrugPerturbations 2025
Set type: genes differentially expressed after treatment with a drug or compound
Resource: https://rummageo.com/

Up-regulated or higher (1206):
AACS, AADAC, AAGAB, AAMP, ABCA5, ABCA7, ABI1, ABITRAM, ABLIM2, ACOT11, ACTBL2, ADAM15, ADAM17, ADAP2, ADGRF4, ADGRG1, ADGRG6, ADGRL1, ADIPOR1, ADTRP, AFAP1L2, AFDN, AGAP3, AGFG1, AGTRAP,
AHSG, AIG1, AK4, AKIRIN1, ALOX15, ALS2CL, AMMECR1, ANAPC16, ANKEF1, ANKK1, ANKRD46, ANO9, ANXA8L1, AP1G2, AP1S3, APH1A, APOE, APOL1, APRT, AQP5, ARF5, ARF6, ARHGAP27, ARHGAP32, ARHGAP40,
ARHGEF18, ARHGEF35, ARHGEF4, ARHGEF5, ARL14, ARL15, ARL4D, ARMC10, ARMC8, ARPC3, ARPC5L, ARRDC1, ARRDC4, ARRDC5, ASB2, ASCL2, ASGR2, ASTL, ATL1, ATL2, ATP11B, ATP13A2, ATP5MC2, ATP5MG, ATP6V0A4,
B3GALT9, B3GNT2, B3GNT5, B4GALNT3, BAG3, BAIAP2L1, BAK1, BARX2, BAZ1A, BAZ2B, BBLN, BCL11A, BCL3, BCR, BDH1, BICD2, BLCAP, BLOC1S2, BMP2K, BOK, BRD7, BRWD3, BST2, BTBD10, BTC,
BTG2, BTN3A3, BTRC, BUB1B-PAK6, C10orf95, C11orf52, C17orf114, C1orf21, C1orf226, C22orf23, C22orf39, C5orf22, C5orf46, C6orf132, C6orf15, C6orf62, CA2, CACUL1, CADM4, CALCRL, CALM1, CAMSAP3, CAPN1, CAPN8, CAPZA1,
CARD18, CARD6, CASP10, CASP4, CATSPER2, CBR4, CBX4, CC2D1A, CCDC120, CCDC137, CCDC144A, CCDC17, CCDC88B, CCDC88C, CCL20, CCL22, CCL5, CCN4, CCN6, CCNC, CD164L2, CD24, CD244, CD2AP, CD46,
CD86, CD9, CDA, CDC42BPG, CDC42SE1, CDC50B, CDH17, CDHR1, CDK5R1, CDK7, CDKN2A, CDX1, CEACAM19, CEACAM7, CEBPD, CEBPG, CELSR1, CELSR2, CEP170B, CEPT1, CERS4, CES4A, CES5A, CFLAR, CHD7,
CHMP1A, CIAPIN1, CIMAP1B, CKMT1A, CKMT1B, CLCA2, CLDN1, CLDN16, CLDN17, CLIP1, CLTB, CMAS, CMIP, CMTR2, CNBP, CNKSR1, CNOT11, CNOT12, CNOT2, CNOT6, CNOT7, CNTN1, CNTNAP2, COASY, COL4A5,
CORO2A, COX19, COX6A1, COX6B1, COX7C, CRABP2, CRKL, CRYBB3, CRYBG1, CRYBG2, CSF2RB, CSK, CSNK1A1, CTNNBIP1, CTSC, CWH43, CXADR, CXCL10, CXCL16, CXCR1, CXCR2, CYB5R1, CYCS, CYP2C18, CYP2J2,
CYP2R1, CYP4F2, CYRIB, CYTH1, DAAM1, DAGLB, DAPP1, DBNDD1, DCAF12, DCP2, DCTN2, DDIT4, DDR1, DDX60L, DEFB1, DENND11, DENND1C, DENND2C, DENR, DERA, DESI2, DGKH, DHRS1, DHRS11, DHRS3,
DHX32, DIPK1A, DLG1, DLX5, DMD, DNAH17, DNAH3, DNAJA4, DNAJC5, DNER, DNMT3B, DOCK6, DOCK8, DOCK9, DOK3, DOK4, DSC3, DSG3, DSPP, DTX2, DTX3L, DUOXA1, DUOXA2, DUS1L, DUSP13A,
DUSP16, DUSP22, DUSP7, DYM, DYNC1I2, DYNLL1, DYNLT2B, EAPP, ECHDC2, EDDM13, EDN1, EEF1B2, EEF1G, EFNA1, EFNA4, EGLN1, EIF1AX, EIF3H, EIF3J, EIF4E, EIF5, EIF6, ELL2, ELL3, ELMO3,
ELOF1, ELOVL1, EMB, EME2, ENDOD1, ENOSF1, ENPP6, ENTPD1, ENTPD2, EPB41L4B, EPHA1, EPHA2, EPN2, EPN3, EPS8L2, EPSTI1, ERCC6, EREG, ERG28, ERI2, ERP27, ESRP1, ETHE1, ETV7, EVPLL,
EXOSC4, EZR, F11R, F2RL1, FA2H, FAM110A, FAM110C, FAM135A, FAM162A, FAM193B, FAM199X, FAM222B, FAM241A, FAM25G, FAM53B, FAM89A, FANK1, FASTKD2, FBP1, FBXL5, FBXO2, FBXO3, FBXO44, FBXO45, FBXO46,
FBXO6, FBXW7, FBXW9, FCHSD1, FDPS, FGD3, FGD4, FGF11, FGFR3, FHDC1, FHIP1A, FKBP5, FLRT3, FNBP1L, FNTA, FOXC1, FOXE1, FOXN1, FOXS1, FRAT2, FRMD4B, FURIN, FXYD3, FYTTD1, FZD5,
FZR1, GABRA3, GALNT1, GALNT3, GAST, GATA3, GATB, GATM, GCA, GCH1, GFOD1, GFUS, GID8, GIPC1, GJA5, GJB3, GJB4, GLO1, GNA15, GNAI1, GNAI3, GNAL, GPBP1L1, GPR15LG, GPR37,
GPR87, GRHL2, GRHL3, GRTP1, GSDMC, GSTO2, GSTP1, GUCY2C, GUCY2D, H3C7, HACD2, HCAR2, HCAR3, HDAC4, HDIP1, HERC5, HES2, HEXIM1, HIBCH, HINT1, HIP1R, HIPK3, HOMER1, HOMER2, HOMEZ,
HOOK1, HOOK2, HOXB3, HOXB6, HOXB7, HOXC13, HPS6, HPSE, HR, HRH3, HRNR, HS3ST1, HSD17B10, HSD17B8, HSPA4L, HSPB1, HTATIP2, ICOSLG, IDH2, IFFO2, IFI6, IFIH1, IFNGR1, IFNK, IFNLR1,
IGFL1, IGFL2, IGLON5, IGSF3, IL17RE, IL1RN, IL27RA, IL36B, IL36G, IL36R, IL37, IL38, ILDR1, ILRUN, INAVA, INKA1, INPP5D, INTU, IPO13, IQANK1, IRF5, IRF7, IRX2, IRX4, ITGAM,
ITGAV, ITGB6, ITPKC, IVL, IVNS1ABP, JARID2, JMJD7-PLA2G4B, JPT2, JUP, KANK1, KANTR, KAZN, KCND3, KCNG1, KCNK1, KCNK6, KCTD1, KCTD11, KCTD15, KCTD5, KDF1, KDM5B, KDM5C, KDM7A, KHNYN,
KIAA0930, KIAA1671, KIF21A, KIF5B, KIFC2, KLC3, KLF5, KLF8, KLHL25, KLHL31, KLK1, KLK4, KPLCE, KPNA7, KPTN, KRABD3, KRT2, KRT24, KRT27, KRT7, KRT72, KRTAP11-1, KTN1, LACTB, LAD1,
LANCL1, LCE1A, LCE1B, LCE1C, LCE1D, LCE1E, LCE1F, LCE2A, LCE2B, LCE2C, LCE2D, LCE3C, LCE4A, LCE5A, LCE6A, LDAF1, LGALS3BP, LGALS9C, LGALSL, LIAS, LIMK2, LITAF, LMTK3, LNX2, LOC102724023,
LOC102724428, LPAR5, LPIN3, LRAT, LRATD2, LRRC1, LRRC61, LRRC8B, LSR, LTA4H, LTB4R, LTB4R2, LY75-CD302, LYPD3, LYPLA1, LYPLA2, LYRM7, LYSMD4, MAB21L3, MACROH2A1, MAF, MAGEA11, MAGEB17, MAL2, MALL,
MALT1, MAOB, MAP2K4, MAP3K1, MAP3K11, MAP3K7CL, MAP3K9, MAP7, MAPK13, MAPK6, MARCHF5, MARCO, MARK1, MARK2, MARVELD2, MARVELD3, MAST4, MBD1, MBOAT2, MCCC2, MCTS1, MCU, MED18, MED21, MED31,
MEI4, MEMO1, METTL5, MGST2, MICALL1, MICALL2, MINK1, MKNK2, MLXIP, MMACHC, MMP10, MMP28, MN1, MNMIP1, MOCOS, MPZL2, MREG, MRPL15, MRPL23, MRS2, MSMO1, MT1X, MTMR1, MTSS1, MTUS1,
MTX2, MVK, MYBPHL, MYCBP, MYCT1, MYD88, MYL12B, MYO1H, MYOM3, MYORG, N4BP1, N4BP3, NAA20, NAB1, NADSYN1, NBDY, NBEAL2, NCKAP1, NCKAP5, NCOA7, NDFIP2, NDUFC1, NDUFV2, NECTIN1, NECTIN4,
NEU2, NFIA, NGLY1, NHERF1, NHSL1, NHSL3, NIPAL1, NIPAL4, NIPSNAP3A, NIT2, NLK, NLRX1, NMU, NOCT, NOTCH3, NPEPPS, NRARP, NRIP1, NSA2, NSDHL, NSG1, NSUN4, NT5DC1, NUAK2, NUDT8,
NUMB, NUP62CL, NUTM2A, NWD2, NXT2, OAS2, OCIAD2, OFD1, OPN3, OPTN, ORMDL2, ORMDL3, OTOP3, OTUB1, OTUD6B, OTX1, OVCH2, OVOL2, P2RY1, PADI3, PAQR6, PARD3, PARD6G, PARP12, PARP8,
PATJ, PCARE, PCDHB16, PCGF3, PCP4L1, PCSK7, PDCD10, PDCD2, PDE7A, PDGFB, PDP2, PDRG1, PEDS1, PELI1, PERP, PEX2, PEX3, PEX7, PFKFB2, PGAP2, PGBD5, PGGT1B, PGLYRP2, PGM2, PHEX,
PIAS3, PICK1, PIGA, PIGY, PIK3C2G, PIK3CB, PINX1, PIP4K2C, PIP5K1B, PITPNA, PITPNM3, PKP1, PKP3, PLA2G3, PLA2G4E, PLCXD2, PLD2, PLEKHA1, PLEKHA7, PLEKHF2, PLEKHG3, PLEKHG6, PLEKHH1, PLEKHN1, PLK2,
PLPP2, PLS1, PLSCR1, PLXNB1, PMM2, PMP22, PMVK, PNPLA4, PNRC1, PNRC2, POLG2, POLR1D, POLR3B, POLR3G, PPA1, PPA2, PPCS, PPDPF, PPFIA3, PPFIBP2, PPHLN1, PPIA, PPIF, PPIP5K1, PPP1R13B,
PPP1R13L, PPP1R14C, PPP2R2A, PPP2R2C, PPP4R1, PPY, PRAG1, PRB2, PRELID3B, PRG2, PRKAG2, PRKCD, PRKCH, PRKCSH, PRKCZ, PRKX, PRMT5, PROM2, PRR15L, PRRT4, PRSS3, PRXL2A, PSD4, PSEN1, PSG2,
PSG7, PSMA4, PSMD12, PSMD6, PSORS1C2, PSTPIP2, PTBP3, PTGES3, PTK2B, PTK6, PTPN2, PTPN20, PTPN3, PTPN6, PTPRF, PYCARD, PYDC1, PYM1, PYURF, R3HDM4, RAB11A, RAB11FIP4, RAB25, RAB38, RAB3D,
RAB41, RAB4A, RAB6A, RAB7B, RAB9A, RABGGTA, RAD23B, RAET1G, RAET1L, RALGAPA2, RASSF7, RASSF9, RBBP8NL, RBM4, RBM8A, RBP1, RCC2, RCOR1, RDH13, REEP3, REEP4, REEP6, REPS1, RFFL, RFX5,
RGS12, RHBDF2, RHBDL2, RHOD, RHOV, RIGI, RIOX2, RIPK4, RNF126, RNF128, RNF141, RNF144B, RNF149, RNF167, RNF180, RNF19B, RNF227, RNF43, RNF6, RNF8, RORC, RPL10A, RPL11, RPL12, RPL15,
RPL17-C18orf32, RPL18, RPL18A, RPL21, RPL22, RPL23, RPL23A, RPL27, RPL27A, RPL29, RPL32, RPL35A, RPL36, RPL37, RPL37A, RPL38, RPL4, RPL5, RPL6, RPL7A, RPL8, RPLP1, RPLP2, RPP38, RPS10,
RPS11, RPS12, RPS13, RPS16, RPS18, RPS25, RPS26, RPS27A, RPS28, RPS3, RPS4X, RPS5, RPS6, RPS8, RPSA, RTL10, S100A14, SACK1A, SACK1B, SACK1C, SACK1F, SACK1G, SACK1H, SCN4B, SCO2,
SDC1, SDCBP2, SEC14L2, SELENOW, SEM1, SEMA3F, SEMA4A, SEMA4B, SEPTIN8, SERBP1, SERINC2, SERPINA12, SERPINA3, SERPINB11, SERPINB5, SERPINB8, SFTA2, SFTPA2, SGPL1, SGSM3, SH2D3A, SH3BP1, SH3BP5L, SH3D19, SH3RF2,
SH3YL1, SHISA6, SHROOM2, SHTN1, SIAH2, SINHCAF, SIPA1L2, SIRT7, SKIC8, SLC10A6, SLC16A13, SLC18B1, SLC19A2, SLC20A2, SLC22A23, SLC22A3, SLC25A13, SLC25A28, SLC25A39, SLC25A44, SLC26A9, SLC27A4, SLC28A3, SLC2A1, SLC2A9,
SLC33A2, SLC35A3, SLC35F2, SLC37A1, SLC39A12, SLC44A3, SLC44A4, SLC49A4, SLC4A1AP, SLC51A, SLC5A10, SLC6A11, SLC71A2, SLC9C1, SLCO3A1, SLURP1, SLX4IP, SMPD2, SMPDL3B, SMUG1, SNX11, SOWAHC, SOX2, SPAG1, SPAM1,
SPINK4, SPINT2, SPMAP2, SPRR4, SPRR5, SPRTN, SQLE, SREK1IP1, SRSF8, SSBP1, SSH3, ST14, ST3GAL6, ST6GALNAC1, ST6GALNAC2, STAMBP, STAP2, STARD10, STARD5, STAT6, STIM1, STK24, STK26, STK38L, STMP1,
STON2, STRA8, STX11, STX6, STXBP2, STXBP6, SULF2, SULT1C3, SUSD6, SYCN, SYCP2L, SYNGR2, SYPL1, TAB3, TAF11, TBC1D14, TC2N, TCAF2, TCEANC2, TDRD15, TECR, TENT5B, TET3, TEX2, TFAP2A,
TH, TINAGL1, TLCD2, TLE3, TM7SF3, TMBIM1, TMC6, TMCC1, TMCC3, TMEM125, TMEM134, TMEM139, TMEM154, TMEM238, TMEM273, TMEM33, TMEM40, TMEM41A, TMEM51, TMEM54, TMEM63C, TMEM69, TMEM74B, TMEM79, TMOD3,
TMX1, TNFAIP8, TNK2, TNNI1, TNNI2, TNNT2, TOLLIP, TOM1L1, TOM1L2, TOMM40L, TOP6BL, TP73, TPD52, TRAF3IP2, TRAPPC2, TREM2, TRIM11, TRIM14, TRIM16, TRIM38, TRIM7, TRIP4, TRPV3, TSEN54, TSFM,
TSLIG2, TSPAN14, TSTD1, TTC12, TTC19, TUBA4A, TUBB2A, TUFT1, TWF1, TXNIP, TYSND1, UBA3, UBA52, UBAC1, UBAP1, UBE2E1, UBE2E2, UBE2G1, UBE2K, UBE2N, UBE2V1, UBXN2A, UCHL3, UCHL5, UEVLD,
UGP2, UGT1A6, UGT1A7, UPK3B, UQCRFS1, USH1G, USP15, USP43, USP53, VAPB, VDR, VEZT, VIPR1, VMA12, VPS13A, VPS4B, VSIG8, VSIR, VSTM5, VWA1, VWA5A, WDR59, WDR91, WHAMM, WNT10A,
WNT6, WNT7B, WWC1, WWP1, XAF1, YBX3, YWHAZ, ZAN, ZBTB7A, ZBTB7B, ZC3H12A, ZC3H15, ZC3H8, ZCCHC17, ZDHHC3, ZFAND1, ZFP57, ZFYVE9, ZG16B, ZIM3, ZMYND8, ZNF121, ZNF185, ZNF2, ZNF207,
ZNF274, ZNF296, ZNF33B, ZNF383, ZNF385A, ZNF429, ZNF436, ZNF440, ZNF467, ZNF561, ZNF562, ZNF57, ZNF589, ZNF600, ZNF607, ZNF658, ZNF687, ZNF700, ZNF706, ZNF710, ZNF740, ZNF770, ZNF813, ZNF883, ZNG1A,
ZNG1E, ZNRF2, ZP3, ZPLD1, ZRANB2, ZSWIM1

Down-regulated or lower (1822):
A1BG, AAMDC, AARS1, ABCA2, ABCB1, ABCB4, ABCB6, ABCC4, ABCD1, ABHD2, ABL1, ABL2, ACAA2, ACAD10, ACAN, ACBD3, ACD, ACE, ACOT12, ACOT2, ACSS3, ACTA2, ACTR1B, ACVRL1, ADAM23,
ADAM9, ADAMTS1, ADAMTS12, ADAMTS19, ADAMTS2, ADAMTS4, ADAMTS5, ADAMTSL1, ADCY8, ADCY9, ADD1, ADGRA2, ADGRB2, ADGRE5, ADGRL4, ADI1, ADM, ADRA1D, ADRA2C, AEBP1, AEN, AFF2, AFF3, AGO1, AGTR1,
AHR, AHRR, AIFM2, AK5, AKAP12, AKAP13, AKNA, AKT3, ALDH1L2, ALDH3B1, ALPK2, AMDHD2, AMIGO2, AMOTL2, AMPD2, AMPH, ANAPC13, ANGPTL2, ANK2, ANKMY2, ANKRD10, ANKRD11, ANKRD28, ANKRD40, ANKRD44,
ANPEP, ANTXR1, ANXA11, ANXA5, ANXA6, AP1S2, AP2A1, AP2M1, AP3D1, APAF1, APBA1, APBB1, APBB1IP, APCDD1L, APH1B, APLP1, APOBEC3B, APOBEC3G, ARAP1, ARAP3, AREG, ARF4, ARFGAP1, ARHGAP1, ARHGAP17,
ARHGAP18, ARHGAP22, ARHGAP23, ARHGAP24, ARHGAP33, ARHGAP35, ARHGAP9, ARHGEF10, ARHGEF17, ARHGEF25, ARHGEF40, ARHGEF6, ARID5B, ARL10, ARL2, ARL6IP5, ARMC9, ARMCX2, ARMCX3, ARMCX4, ARMCX6, ARMH4, ARSK, ART5, ASAP1,
ASMTL, ASPH, ASPN, ASPNAT, ASTN2, ATF3, ATG12, ATM, ATN1, ATOH8, ATP10A, ATP13A1, ATP2A2, ATP2B1, ATP2B4, ATP6AP2, ATP6V1C1, ATP6V1G2, ATP8B2, ATPAF1, ATRAID, AURKAIP1, AXL, B3GALT5, B3GAT3,
B3GNT9, B4GALT4, B4GALT7, B4GAT1, BAALC, BACE1, BAG2, BAG6, BAHCC1, BAX, BAZ1B, BCAS4, BCAT1, BCOR, BDKRB1, BDKRB2, BDNF, BEND6, BGN, BICC1, BICD1, BICRAL, BIN1, BLOC1S6, BMERB1,
BMP2, BMPER, BNC2, BOC, BOD1, BPGM, BPNT2, BRAT1, BRINP1, BRPF3, BRSK1, BTBD1, BTBD2, BTN2A1, C11orf68, C11orf87, C12orf57, C12orf75, C14orf132, C1D, C1orf198, C1QTNF5, C1S, C3orf18, C4BPB,
C6orf89, C8orf33, CA5B, CABLES1, CACHD1, CACNA1A, CACNA1C, CACNA2D1, CALD1, CALHM2, CALHM5, CALR, CALU, CAMK1, CAMK4, CAMKK1, CANX, CAPN5, CAPZB, CARD19, CAVIN1, CAVIN3, CBFB, CBR3, CBX6,
CC2D2A, CCDC102B, CCDC106, CCDC136, CCDC149, CCDC184, CCDC28B, CCDC50, CCDC71L, CCDC8, CCDC80, CCDC85A, CCDC85B, CCKAR, CCN2, CCN3, CCND1, CCNG1, CD109, CD151, CD248, CD276, CD302, CD63, CD68,
CD81, CD99, CD99L2, CDC42EP3, CDC50A, CDH11, CDH13, CDH2, CDH20, CDHR3, CDIPT, CDK14, CDK15, CDK19, CDK2AP1, CDK4, CDKN2C, CDON, CDPF1, CDR2L, CELF2, CEMIP, CEND1, CENPB, CEP164,
CEP170, CEP250, CEP85L, CERCAM, CERK, CERS1, CETN2, CFAP90, CFDP1, CFH, CFL2, CH25H, CHCHD10, CHCHD3, CHIC1, CHID1, CHKA, CHLSN, CHN1, CHPF2, CHRM3, CHST14, CHSY3, CIC, CIZ1,
CKAP4, CLCN6, CLCN7, CLEC11A, CLIC4, CLIP2, CLIP3, CLMP, CLTC, CMBL, CMTM3, CNIH3, CNPY3, CNPY4, CNRIP1, CNTLN, CNTN3, COL11A1, COL12A1, COL13A1, COL14A1, COL16A1, COL18A1, COL1A1, COL1A2,
COL21A1, COL23A1, COL3A1, COL5A1, COL5A2, COL6A1, COL6A2, COL6A3, COL6A6, COL8A2, COLEC12, COMMD4, COPA, COPB2, COPG1, COPRS, COPS6, COPS7A, COPS8, COPZ2, CORIN, CORO1B, CORO1C, CORO2B, COX20,
CPED1, CPNE1, CPNE2, CPNE7, CPPED1, CPQ, CPSF1, CPT1A, CPXM2, CPZ, CRACD, CRACR2A, CRACR2B, CRAT, CREB3L1, CREB3L2, CRELD1, CRELD2, CREM, CRIM1, CRIP2, CRISPLD2, CRTAP, CSF1, CSGALNACT2,
CSMD2, CSPG4, CSRNP1, CTBP1, CTDNEP1, CTDSP1, CTDSP2, CTF1, CTHRC1, CTIF, CTSB, CTSF, CTSK, CTSL, CTSO, CTSZ, CTTN, CUEDC1, CUEDC2, CUL7, CUTA, CXCL2, CXCL3, CXXC1, CYB5D2,
CYB5R3, CYBA, CYBRD1, CYFIP2, CYGB, CYP2U1, CYP4V2, CYS1, CYTH3, CYTL1, CZIB, DAAM2, DAB2, DACT1, DACT3, DAD1, DAGLA, DAPK3, DCAF12L2, DCBLD1, DCC, DCHS1, DCLK2, DCP1A, DDAH1,
DDIT3, DDIT4L, DDOST, DDR2, DDX3Y, DDX41, DENND1A, DENND2A, DENND3, DENND4B, DENND5A, DESI2, DGCR6L, DGKI, DGLUCY, DHDDS, DIP2C, DIPK2A, DIRAS1, DIS3L, DKK1, DKK3, DLC1, DMPK, DMRT2,
DMWD, DNAAF3, DNAH1, DNAJC13, DNAJC18, DNAJC22, DNAJC3, DNAJC8, DNASE2, DNM1, DNPEP, DOCK10, DOCK2, DOK6, DOK7, DONSON, DOT1L, DPEP3, DPF3, DPM2, DPP4, DPP7, DPYD, DPYSL2, DPYSL3,
DSEL, DTWD1, DUSP10, DUSP12, DUSP15, DUSP5, DVL2, DZIP1, DZIP1L, E2F7, EBF3, ECE1, EDA2R, EDEM1, EEF2K, EFEMP2, EFS, EGFL7, EGR1, EHD3, EHMT2, EID1, EIF2AK4, ELFN1, ELOVL2,
EMC10, EMILIN1, EMILIN2, EML1, ENG, ENPP1, ENPP2, EPHA5, EPHB1, EPHB2, EPHX4, EPS8, ERGIC1, ERLIN1, ERLN, ERP29, ERRFI1, ETV1, EVA1B, EVC, EXT1, EXTL2, F2R, F2RL2, F8,
FABP3, FAH, FAM107B, FAM110A, FAM114A1, FAM13A, FAM162B, FAM168A, FAM171A1, FAM171A2, FAM180A, FAM193A, FAM20C, FAM50A, FAM89B, FANCA, FAR2, FARP1, FARS2, FASN, FAT4, FBLL1, FBLN2, FBLN5, FBLN7,
FBN1, FBN2, FBXL7, FBXO17, FBXO30, FCGRT, FCHSD2, FER1L6, FERMT2, FEZ2, FGF1, FGF13, FGF5, FGFR1, FGFRL1, FHIP2A, FHL2, FIBP, FICD, FILIP1, FIP1L1, FKBP10, FKBP11, FKBP14, FKBP7,
FKBP9, FKRP, FLCN, FLNC, FLOT1, FLT1, FLYWCH1, FMN2, FMNL3, FN1, FNDC3A, FNDC3B, FNDC4, FOS, FOSB, FOSL1, FOXC2, FOXF1, FOXF2, FOXJ2, FOXL1, FOXQ1, FOXRED2, FRAS1, FRMD3,
FRMD4A, FRMD6, FSTL1, FTH1, FTL, FUCA2, FUT4, FUT8, FZD1, FZD2, FZD7, FZD8, G6PC3, GAA, GABRA5, GAL3ST4, GALC, GALM, GALNT5, GALNTL6, GAMT, GANAB, GAS1, GAS6, GASK1B,
GATA2, GBE1, GDF11, GDF15, GDF5, GDI1, GDNF, GFPT1, GHDC, GINM1, GIT2, GJD3, GLDN, GLG1, GLI2, GLI3, GLIPR1, GLIS1, GLIS2, GLIS3, GLMN, GLMP, GLRB, GLT8D1, GLT8D2,
GMNN, GNAI2, GNAS, GNB1L, GNB2, GNE, GNG2, GNG8, GNL1, GNPDA1, GNS, GOLGA3, GOLIM4, GOLM1, GOLM2, GPAA1, GPC1, GPC4, GPC6, GPER1, GPR176, GPRASP1, GPRC5B, GPX7, GPX8,
GRAMD1A, GRAMD1B, GREM1, GREM2, GRIA3, GRID1, GRINA, GSTM1, GSTM2, GSTM4, GTF2IRD2B, GUSB, GXYLT2, GYG2, GYPC, H2AZ2, H3-7, H6PD, HABP4, HAGHL, HAND2, HAS2, HCFC1R1, HDAC7, HDGFL2,
HDLBP, HECW1, HECW2, HEG1, HEPH, HERPUD1, HEXA, HEXB, HFE, HGS, HHIPL1, HIBADH, HIC1, HIP1, HLA-C, HLTF, HLX, HMCN1, HMGA1, HNRNPLL, HOMER2, HOXA10, HOXA11, HOXA13, HOXB13,
HOXD8, HP1BP3, HPS1, HPS3, HRCT1, HS1BP3, HS3ST2, HS3ST3A1, HS3ST3B1, HS3ST5, HSD11B1L, HSD17B11, HSD17B14, HSD3B7, HSP90B1, HSPA13, HSPA1A, HSPA5, HSPB6, HSPB7, HTRA1, HTRA2, HTRA3, HVCN1, HYAL2,
ID2, ID3, IDH3G, IDS, IDUA, IER2, IFFO1, IFI27L1, IFITM2, IFT122, IFT172, IFT38, IGF2BP1, IGF2BP3, IGF2R, IGFBP3, IGFBP5, IL11, IL11RA, IL17RA, IL1R1, IL6ST, IL7, ILK, INF2,
ING1, INPP5A, INPPL1, INSIG1, INSYN2B, INTS3, IQCE, IQCJ-SCHIP1, IRAK1, IRF1, IRF2BPL, IRS1, IRS2, ISCU, ISLR, ISYNA1, ITFG1, ITGA1, ITGA11, ITGA4, ITGB1, ITGB3, ITGB5, ITGBL1, ITM2C,
ITPA, ITPRIP, ITPRIPL2, IVD, JAM2, JAM3, JAZF1, JCAD, JDP2, JMJD8, JUN, JUND, KALRN, KANK2, KAT6B, KAZALD1, KBTBD11, KCNAB2, KCNC4, KCNE4, KCNJ6, KCNK2, KCNMA1, KCNS3, KCTD10,
KDELR2, KDELR3, KDM5D, KIAA1549, KIF17, KIF20B, KIF26B, KIF7, KITLG, KLF12, KLF2, KLF6, KLF9, KLHL15, KLHL22, KY, L1CAM, L3HYPDH, LAMA1, LAMA2, LAMA4, LAMC1, LAMP1, LAMP2, LARGE1,
LARP1, LARP6, LATS2, LAYN, LDB2, LDLRAD4, LGALS1, LHFPL6, LHX2, LHX9, LIF, LIFR, LIMD1, LIMK1, LIN54, LMAN1, LMAN2, LMF1, LMNA, LMNB2, LMOD1, LNX1, LOC102724560, LONP1, LOX,
LOXL1, LOXL3, LOXL4, LPAR1, LPP, LRFN4, LRP3, LRRC15, LRRC32, LRRC45, LRRC58, LRRN1, LRRN4CL, LTBP3, LUM, LY6E, LZTR1, LZTS2, MACIR, MAD1L1, MAD2L2, MADD, MAF1, MAFB, MAFF,
MAFG, MAFK, MAGED1, MAGED2, MAGEF1, MAGEH1, MAGEL2, MAGI2, MAGI3, MAML2, MAMLD1, MAMSTR, MAN1A2, MAN1B1, MAN1C1, MAN2A2, MAN2B2, MANF, MAP1B, MAP3K3, MAP4K2, MAP9, MAPK12, MAPK8IP1, MASP1,
MAST2, MAT2A, MATN2, MBNL1, MBTPS1, MBTPS2, MC4R, MCFD2, MCL1, MCRIP1, MDFIC, MDK, MED13L, MED16, MEF2C, MEF2D, MEGF6, MEGF8, MEIS1, METAP1, MEX3A, MEX3B, MFAP4, MFGE8, MFSD12,
MGARP, MGAT4B, MGRN1, MGST3, MIA3, MICA, MICB, MICOS10-NBL1, MICU1, MID1IP1, MIDEAS, MIDN, MINAR1, MKX, MLLT1, MLPH, MMP1, MMP14, MMP16, MMP17, MMP2, MMP3, MOXD1, MPRIP, MRAS,
MRC2, MRGPRF, MRNIP, MRPS24, MRPS6, MSANTD3-TMEFF1, MSANTD4, MSL2, MSRB3, MSX1, MTCH1, MTCL1, MTSS2, MUC12, MUSK, MVB12B, MVP, MXRA5, MXRA7, MXRA8, MYADM, MYBL1, MYCBP2, MYDGF, MYEF2,
MYL6B, MYL9, MYLK, MYO10, MYO7B, MYO9A, MYO9B, MYOF, MYRIP, NAALADL2, NAB2, NACAD, NAGLU, NALF1, NAP1L3, NAV3, NBEA, NCAM1, NCOR2, NCS1, NDN, NDUFAF3, NECTIN3, NEFM, NEGR1,
NEK10, NEK6, NEK9, NES, NEXN, NFASC, NFATC4, NFIL3, NFIX, NFKBIA, NHERF2, NHSL2, NIBAN1, NID1, NID2, NIPA1, NIPAL3, NLGN1, NOMO1, NOMO3, NPC2, NPDC1, NPEPL1, NPTX1, NPY,
NQO1, NR0B1, NR1D1, NR1D2, NR1H2, NR2F1, NR3C1, NR4A1, NR4A2, NRG2, NRIP3, NRN1, NRP1, NSMAF, NSMCE1, NSMCE3, NT5DC2, NTAN1, NTF3, NTM, NTN3, NTNG2, NTRK2, NUCB1, NUCB2,
NUDT10, NUDT16, NUMA1, NUMBL, NYNRIN, OAF, OBSL1, ODAD2, OLFM1, OLFML2A, OLFML2B, OLFML3, OPCML, ORAI2, OS9, OSBPL5, OSBPL7, OSR2, OTUD7B, P3H1, P3H3, P3H4, P4HB, P4HTM, PACS1,
PACS2, PALM, PALM2AKAP2, PAMR1, PAPPA, PAPSS2, PARD3B, PARVA, PBLD, PBX1, PBX3, PBXIP1, PCDH10, PCDH18, PCDH9, PCDHA7, PCDHGA11, PCDHGA12, PCDHGA4, PCDHGA5, PCDHGA6, PCDHGB2, PCDHGB4, PCDHGB5, PCDHGB6,
PCDHGB7, PCDHGC3, PCGF2, PCNT, PCNX4, PCOLCE, PCOLCE2, PCP4, PDE4A, PDE5A, PDGFC, PDGFD, PDGFRA, PDGFRB, PDGFRL, PDIA6, PDPR, PDZK1, PDZRN3, PEA15, PEAK1, PEG10, PELI2, PELO, PER3,
PEX6, PFN2, PGAP6, PGM3, PGRMC1, PHACTR1, PHACTR2, PHC3, PHF3, PHLDB1, PHPT1, PHTF1, PID1, PIDD1, PIGK, PIGT, PIMREG, PIP4K2A, PIP5K1C, PITX2, PJA2, PKD1, PKIA, PKIG, PKN1,
PLA2G15, PLAUR, PLBD2, PLCB1, PLCB4, PLCG1, PLCL1, PLCL2, PLD3, PLD6, PLEKHA4, PLEKHB2, PLEKHG2, PLEKHG4, PLEKHH2, PLEKHM2, PLEKHO1, PLIN2, PLOD1, PLOD3, PLP1, PLPP3, PLPP5, PLPP7, PLPPR4,
PLSCR4, PLXNA3, PLXNA4, PLXNB2, PLXNC1, PLXND1, PM20D2, PMEPA1, PNMA1, PNPLA6, PODN, PODXL, POFUT2, POGLUT3, POLR3C, POLR3D, POMT1, POMT2, POSTN, POU6F1, PPARA, PPARGC1A, PPFIBP1, PPIB, PPM1F,
PPM1M, PPP1R12A, PPP1R15A, PPP1R15B, PPP1R3G, PPP2R1A, PPP2R3C, PPP5C, PRAF2, PRCP, PRDX4, PREX1, PRICKLE2, PRKAR2B, PRKCA, PRKCE, PRKCSH, PRKD1, PRKD2, PRKG1, PRKG2, PRPF6, PRRX1, PRRX2, PRSS23,
PRTFDC1, PRX, PSD2, PSD3, PTGER4, PTGS2, PTN, PTOV1, PTP4A2, PTPN11, PTPN13, PTPN18, PTPRD, PTPRM, PTPRS, PURA, PWWP3A, PXDC1, PXDN, PXK, PXMP2, PYCR1, QKI, RAB11FIP3, RAB15,
RAB23, RAB34, RAB39B, RAB3B, RAB3IL1, RAB43, RABAC1, RADIL, RANGAP1, RAPGEF2, RASA3, RASA4, RASGRF2, RASSF8, RBFOX2, RBM19, RBMS1, RBMS3, RBPJ, RCAN2, RCN1, RCN3, RECK, REEP2, RENBP,
REPIN1, RETREG2, REV3L, RFLNB, RGCC, RGMB, RGN, RGS11, RGS2, RGS3, RGS4, RHBDF1, RHOB, RHOBTB3, RHOJ, RHOQ, RIN2, RIN3, RING1, RIPK2, RIPOR1, RIPOR2, RMDN1, RNASEH2C, RNASET2,
RND3, RNF112, RNF114, RNF115, RNF130, RNF144A, RNF150, RNF169, RNF182, RNF214, RNF215, RNF40, ROBO2, ROCK2, RPGRIP1L, RPL26L1, RPN2, RPP25, RPS4Y1, RPS6KA2, RRBP1, RRM2B, RSF1, RSPO4, RTL6,
RTL8B, RTL8C, RTN4, RUBCNL, RUNX1T1, RUNX2, RUNX3, RUSC2, RUSF1, S100A4, S1PR2, S1PR3, SACS, SAE1, SALL1, SAMD11, SAMD14, SAMD4A, SAMD4B, SAMD5, SAP30L, SAR1A, SARDH, SARM1, SART1,
SATB2, SBF2, SCAMP3, SCARA3, SCARB2, SCARF2, SCFD2, SCN1B, SCPEP1, SCUBE2, SCUBE3, SCYL1, SDC2, SDC3, SDF4, SDK1, SEC13, SEC16B, SEC22B, SEC23A, SEC24D, SEC31A, SEC61A1, SEL1L, SELENBP1,
SELENOM, SEMA3A, SEMA3B, SEMA5A, SEMA7A, SEPTIN10, SEPTIN11, SEPTIN2, SEPTIN6, SERINC1, SERINC3, SERPINF1, SERPING1, SERPINH1, SERPINI1, SERTAD2, SEZ6L2, SFRP2, SFTPA2, SFXN3, SGCB, SGCD, SGCE, SGCZ, SGTB,
SH2B2, SH2B3, SH3BP4, SH3BP5, SH3PXD2B, SH3RF3, SHANK1, SHCBP1, SHISA4, SHISAL1, SHKBP1, SIGLEC15, SIK3, SIL1, SIPA1, SIRT1, SIX4, SKI, SLC14A1, SLC16A4, SLC17A5, SLC17A9, SLC1A1, SLC1A2, SLC22A17,
SLC25A6, SLC2A10, SLC2A13, SLC35B2, SLC38A10, SLC38A12, SLC39A13, SLC39A7, SLC41A2, SLC43A1, SLC46A1, SLC47A1, SLC4A2, SLC4A7, SLC4A8, SLC5A3, SLC6A17, SLC6A6, SLC7A11, SLC7A8, SLC9A7, SLC9A8, SLC9D1, SLFN11, SLIT2,
SLIT3, SMAD6, SMAD7, SMAD9, SMARCA2, SMARCC2, SMARCD3, SMIM10L1, SMIM29, SMIM44, SMOX, SMPD1, SNCAIP, SNED1, SNF8, SNRPB2, SNRPN, SNTA1, SNTB1, SNTB2, SNX29, SNX8, SNX9, SOCS3, SOCS5,
SOD3, SORCS2, SOX11, SOX12, SP3, SP9, SPAG7, SPARC, SPART, SPATA13, SPATA18, SPATC1L, SPCS3, SPECC1L, SPHK1, SPHK2, SPHKAP, SPINDOC, SPNS1, SPOCD1, SPOCK1, SPON2, SPOP, SPRED1, SPRY2,
SPRYD3, SPTBN4, SQSTM1, SRGAP1, SRPX, SRPX2, SSBP4, SSC5D, SSH1, SSPN, SSR2, SSR3, SSR4, SSTR1, SSX2IP, ST3GAL1, ST3GAL2, ST3GAL3, ST3GAL4, ST6GALNAC4, ST7L, ST8SIA1, ST8SIA2, STARD13, STARD8,
STAT2, STC2, STEAP3, STK17B, STMN2, STON1, STRADB, STX18, STX2, STXBP1, SULF1, SUMF2, SUN2, SUPT5H, SURF4, SUSD1, SUSD5, SV2A, SWAP70, SYDE1, SYNC, SYNDIG1, SYNE1, SYNE3, SYNJ2,
SYT12, SYT14, SZRD1, TACC1, TAF3, TAF6, TAFA5, TAGLN, TAMALIN, TANGO2, TBC1D17, TBC1D2B, TBC1D5, TBC1D8, TBC1D9, TBCB, TBCD, TBCEL, TBL1X, TBX1, TBX15, TBX18, TBX3, TBX4, TBXA2R,
TCAF1, TCEA2, TCEAL1, TCEAL7, TCF12, TCF25, TCF7, TCF7L2, TCIRG1, TCTN1, TCTN2, TEAD1, TEAD2, TENT5A, TERF2IP, TESK1, TET1, TFAP2B, TFE3, TFPI, TGFB1, TGFB1I1, TGFBR3, TGOLN2, THBS1,
THBS3, THBS4, THRA, THY1, TIAM2, TIMP2, TIMP3, TIPARP, TK2, TLE1, TLL2, TLN1, TLN2, TMCO4, TMED4, TMED7-TICAM2, TMEM119, TMEM120A, TMEM132B, TMEM132D, TMEM158, TMEM192, TMEM200A, TMEM208, TMEM214,
TMEM255B, TMEM263, TMEM35A, TMEM38B, TMEM39A, TMEM47, TMEM8B, TMEM94, TMEM98, TMPRSS4, TMX3, TMX4, TNFRSF10C, TNFRSF19, TNFSF12, TNFSF4, TNPO1, TNS1, TNS2, TNS3, TOMM34, TOX, TOX2, TP53BP1, TPCN1,
TPM1, TPM2, TPM4, TRAF5, TRAK2, TRAM1L1, TRAM2, TRERF1, TRHDE, TRIB1, TRIM55, TRIM8, TRIO, TRIOBP, TRMT9B, TRNP1, TRO, TRPA1, TRPC3, TRPC4, TRPS1, TRPV2, TRRAP, TSC2, TSC22D1,
TSC22D3, TSHZ1, TSPAN11, TSPAN13, TSPAN4, TSPAN5, TSPOAP1, TSPYL5, TTC21B, TTC28, TTC3, TTC9C, TTYH3, TUB, TUBA1A, TULP3, TUSC3, TWIST1, TWSG1, TXNDC15, TXNDC5, TXNRD1, UAP1L1, UBB, UBE2E3,
UBE2Q1, UBFD1, UBL4A, UBXN6, UCHL1, UCMA, UGDH, UGGT2, UGT3A2, UNKL, URM1, USP11, USP9Y, UTRN, VAC14, VAMP5, VASH1, VASN, VAT1, VCAN, VEGFB, VEGFC, VEPH1, VGF, VGLL4,
VIM, VIRMA, VOPP1, WASF3, WASHC2A, WASHC2C, WASHC5, WDR19, WDR81, WEE1, WFDC1, WFS1, WIPF1, WIPI1, WIZ, WNT5A, WNT5B, WTIP, WWTR1, XIRP1, XYLT1, YIF1B, YIPF3, YIPF5, ZBED3,
ZBTB10, ZBTB20, ZBTB21, ZBTB4, ZBTB41, ZBTB47, ZC3H7B, ZCCHC14, ZCCHC18, ZCCHC24, ZDHHC1, ZDHHC2, ZDHHC8, ZEB1, ZEB2, ZFAND5, ZFHX3, ZFHX4, ZFP28, ZFP36, ZFTA, ZFY, ZFYVE28, ZIC1, ZIC2,
ZMAT3, ZMIZ1, ZMYND11, ZNF106, ZNF217, ZNF25, ZNF275, ZNF280D, ZNF358, ZNF385D, ZNF395, ZNF469, ZNF516, ZNF521, ZNF536, ZNF579, ZNF608, ZNF618, ZNF804A, ZNF827, ZSCAN18, ZYG11B

Study: GSE184892
